Organism: Homo sapiens
Source: Harmonizome dataset Tahoe Therapeutics Tahoe 100M Perturbation Atlas
Set type: drug perturbation
Association: gene-drug perturbation associations by differential expression of gene following drug perturbation
Measurement: gene expression by RNA-seq

Increased expression (100):
- CDH10 (cadherin 10)
- COL11A1 (collagen type XI alpha 1 chain)
- CDH6 (cadherin 6)
- CTNNA2 (catenin alpha 2)
- CADM2 (cell adhesion molecule 2)
- UACA (uveal autoantigen with coiled-coil domains and ankyrin repeats)
- COL5A2 (collagen type V alpha 2 chain)
- TSC22D2 (TSC22 domain family member 2)
- HDAC9 (histone deacetylase 9)
- ZNF292 (zinc finger protein 292)
- HS3ST5 (heparan sulfate-glucosamine 3-sulfotransferase 5)
- PGAP1 (post-GPI attachment to proteins inositol deacylase 1)
- PHIP (PHIP subunit of CUL4-Ring ligase complex)
- FNDC3B (fibronectin type III domain containing 3B)
- MED13L (mediator complex subunit 13L)
- RBM20 (RNA binding motif protein 20)
- USP25 (ubiquitin specific peptidase 25)
- ADGRV1 (adhesion G protein-coupled receptor V1)
- MEIS2 (Meis homeobox 2)
- SAMD4A (sterile alpha motif domain containing 4A)
- ZEB2 (zinc finger E-box binding homeobox 2)
- HCN1 (hyperpolarization activated cyclic nucleotide gated potassium channel 1)
- DYRK1A (dual specificity tyrosine phosphorylation regulated kinase 1A)
- APP (amyloid beta precursor protein)
- RBMS3 (RNA binding motif single stranded interacting protein 3)
- DST (dystonin)
- RAPGEF2 (Rap guanine nucleotide exchange factor 2)
- ENAH (ENAH actin regulator)
- TRIO (trio Rho guanine nucleotide exchange factor)
- ADGRL2 (adhesion G protein-coupled receptor L2)
- NTM (neurotrimin)
- TENM3 (teneurin transmembrane protein 3)
- HMCN1 (hemicentin 1)
- ATXN2 (ataxin 2)
- HSP90B1 (heat shock protein 90 beta family member 1)
- PHLPP1 (PH domain and leucine rich repeat protein phosphatase 1)
- ROBO1 (roundabout guidance receptor 1)
- WSB1 (WD repeat and SOCS box containing 1)
- TFRC (transferrin receptor)
- TRPS1 (transcriptional repressor GATA binding 1)
- ZNF217 (zinc finger protein 217)
- PPP1R12A (protein phosphatase 1 regulatory subunit 12A)
- PCLO (piccolo presynaptic cytomatrix protein)
- LPIN2 (lipin 2)
- SMG1 (SMG1 nonsense mediated mRNA decay associated PI3K related kinase)
- PRTG (protogenin)
- RREB1 (ras responsive element binding protein 1)
- TMTC2 (transmembrane O-mannosyltransferase targeting cadherins 2)
- NCOA2 (nuclear receptor coactivator 2)
- DOCK5 (dedicator of cytokinesis 5)
- PRAG1 (PEAK1 related, kinase-activating pseudokinase 1)
- PARD3B (par-3 family cell polarity regulator beta)
- UTRN (utrophin)
- NEBL (nebulette)
- RPL3 (ribosomal protein L3)
- GPC3 (glypican 3)
- IMMP2L (inner mitochondrial membrane peptidase subunit 2)
- CTNNA3 (catenin alpha 3)
- PRELID2 (PRELI domain containing 2)
- ZNF608 (zinc finger protein 608)
- GALNTL6 (polypeptide N-acetylgalactosaminyltransferase like 6)
- TMSB4X (thymosin beta 4 X-linked)
- NFAT5 (nuclear factor of activated T cells 5)
- COL3A1 (collagen type III alpha 1 chain)
- IGF2BP3 (insulin like growth factor 2 mRNA binding protein 3)
- USP9X (ubiquitin specific peptidase 9 X-linked)
- BMPR2 (bone morphogenetic protein receptor type 2)
- RALGAPA1 (Ral GTPase activating protein catalytic subunit alpha 1)
- XPO1 (exportin 1)
- THBS1 (thrombospondin 1)
- OSBPL10 (oxysterol binding protein like 10)
- SEMA3A (semaphorin 3A)
- NRG1 (neuregulin 1)
- PLPP1 (phospholipid phosphatase 1)
- SEMA3C (semaphorin 3C)
- CALR (calreticulin)
- ADAM9 (ADAM metallopeptidase domain 9)
- LRRC4C (leucine rich repeat containing 4C)
- ANKRD33B (ankyrin repeat domain 33B)
- RPL4 (ribosomal protein L4)
- TENM2 (teneurin transmembrane protein 2)
- CSMD3 (CUB and Sushi multiple domains 3)
- ERBB4 (erb-b2 receptor tyrosine kinase 4)
- SMURF2 (SMAD specific E3 ubiquitin protein ligase 2)
- MED12L (mediator complex subunit 12L)
- MEF2C (myocyte enhancer factor 2C)
- PICALM (phosphatidylinositol binding clathrin assembly protein)
- CDH19 (cadherin 19)
- KMT2E (lysine methyltransferase 2E (inactive))
- ITGAV (integrin subunit alpha V)
- GPCPD1 (glycerophosphocholine phosphodiesterase 1)
- CNTN6 (contactin 6)
- CHD7 (chromodomain helicase DNA binding protein 7)
- HYCC1 (hyccin PI4KA lipid kinase complex subunit 1)
- BRWD1 (bromodomain and WD repeat domain containing 1)
- DDAH1 (dimethylarginine dimethylaminohydrolase 1)
- SREBF2 (sterol regulatory element binding transcription factor 2)
- TOX (thymocyte selection associated high mobility group box)
- HIVEP2 (HIVEP zinc finger 2)
- PHF3 (PHD finger protein 3)

Decreased expression (100):
- PTMA (prothymosin alpha)
- VIM (vimentin)
- GAPDH (glyceraldehyde-3-phosphate dehydrogenase)
- TOP2A (DNA topoisomerase II alpha)
- HSPA5 (heat shock protein family A (Hsp70) member 5)
- H1-0 (H1.0 linker histone)
- ARL6IP1 (ARL6 interacting reticulophagy regulator 1)
- PEG10 (paternally expressed 10)
- ANXA2 (annexin A2)
- FOXP2 (forkhead box P2)
- NUCKS1 (nuclear casein kinase and cyclin dependent kinase substrate 1)
- DEK (DEK proto-oncogene)
- RAD51B (RAD51 paralog B)
- FN1 (fibronectin 1)
- G2E3 (G2/M-phase specific E3 ubiquitin protein ligase)
- ERO1A (endoplasmic reticulum oxidoreductase 1 alpha)
- SERPINE1 (serpin family E member 1)
- RPS8 (ribosomal protein S8)
- NOP58 (NOP58 ribonucleoprotein)
- TAX1BP1 (Tax1 binding protein 1)
- SRP54 (signal recognition particle 54)
- ASPH (aspartate beta-hydroxylase)
- RTN4 (reticulon 4)
- MKI67 (marker of proliferation Ki-67)
- RPLP1 (ribosomal protein lateral stalk subunit P1)
- NDRG1 (N-myc downstream regulated 1)
- HMGB1 (high mobility group box 1)
- SF3B1 (splicing factor 3b subunit 1)
- RPL11 (ribosomal protein L11)
- ERC2 (ELKS/RAB6-interacting/CAST family member 2)
- RPS6 (ribosomal protein S6)
- GNAS (GNAS complex locus)
- EIF1 (eukaryotic translation initiation factor 1)
- AKAP9 (A-kinase anchoring protein 9)
- HMGA1 (high mobility group AT-hook 1)
- HSP90AB1 (heat shock protein 90 alpha family class B member 1)
- PARD3 (par-3 family cell polarity regulator)
- ATP5F1B (ATP synthase F1 subunit beta)
- ZC3HAV1 (zinc finger CCCH-type containing, antiviral 1)
- SF3B2 (splicing factor 3b subunit 2)
- CENPF (centromere protein F)
- PDE4D (phosphodiesterase 4D)
- HNRNPH1 (heterogeneous nuclear ribonucleoprotein H1)
- NAMPT (nicotinamide phosphoribosyltransferase)
- RPS19 (ribosomal protein S19)
- FAM177A1 (family with sequence similarity 177 member A1)
- MARCHF7 (membrane associated ring-CH-type finger 7)
- KPNB1 (karyopherin subunit beta 1)
- AP2B1 (adaptor related protein complex 2 subunit beta 1)
- RPL31 (ribosomal protein L31)
- RPL19 (ribosomal protein L19)
- RPL35A (ribosomal protein L35a)
- RPS21 (ribosomal protein S21)
- EIF3H (eukaryotic translation initiation factor 3 subunit H)
- RPL12 (ribosomal protein L12)
- AHNAK (AHNAK nucleoprotein)
- RPL28 (ribosomal protein L28)
- CD55 (CD55 molecule (Cromer blood group))
- SEC31A (SEC31 homolog A, COPII component)
- CTNNA1 (catenin alpha 1)
- FTL (ferritin light chain)
- SOD1 (superoxide dismutase 1)
- EFNA5 (ephrin A5)
- NAP1L1 (nucleosome assembly protein 1 like 1)
- AP3B1 (adaptor related protein complex 3 subunit beta 1)
- CKAP2 (cytoskeleton associated protein 2)
- CALM2 (calmodulin 2)
- PSIP1 (PC4 and SRSF1 interacting protein 1)
- ZNF385D (zinc finger protein 385D)
- PNN (pinin, desmosome associated protein)
- GPC6 (glypican 6)
- SMC4 (structural maintenance of chromosomes 4)
- GBE1 (1,4-alpha-glucan branching enzyme 1)
- MRPS6 (mitochondrial ribosomal protein S6)
- EMP1 (epithelial membrane protein 1)
- TPX2 (TPX2 microtubule nucleation factor)
- CANX (calnexin)
- AQR (aquarius intron-binding spliceosomal factor)
- ARL5B (ARF like GTPase 5B)
- SGO2 (shugoshin 2)
- RPLP2 (ribosomal protein lateral stalk subunit P2)
- RPS5 (ribosomal protein S5)
- CEP192 (centrosomal protein 192)
- LRRFIP1 (LRR binding FLII interacting protein 1)
- PTGES3 (prostaglandin E synthase 3)
- ZMYND8 (zinc finger MYND-type containing 8)
- PSD3 (pleckstrin and Sec7 domain containing 3)
- CSDE1 (cold shock domain containing E1)
- KIAA1958 (KIAA1958)
- RPL34 (ribosomal protein L34)
- TPI1 (triosephosphate isomerase 1)
- THRAP3 (thyroid hormone receptor associated protein 3)
- GLO1 (glyoxalase I)
- VDAC1 (voltage dependent anion channel 1)
- ITGB1 (integrin subunit beta 1)
- ASNS (asparagine synthetase (glutamine-hydrolyzing))
- ARPC2 (actin related protein 2/3 complex subunit 2)
- ENO1 (enolase 1)
- CAPZA1 (capping actin protein of muscle Z-line subunit alpha 1)
- SQSTM1 (sequestosome 1)

Gene list: Tucatinib_NCI-H661
Tucatinib perturbation in NCI-H661 cell line (Tahoe Therapeutics)
